Organism: Homo sapiens
Source: Harmonizome dataset Tahoe Therapeutics Tahoe 100M Perturbation Atlas
Set type: drug perturbation
Association: gene-drug perturbation associations by differential expression of gene following drug perturbation
Measurement: gene expression by RNA-seq

Increased expression (100):
VIM, PTMA, HILPDA, HSP90B1, RBM39, TAF1D, WAC, P4HA1, GOLGA4, CANX, HNRNPH1, NUP58, TPT1, NUCKS1, NPM1, GAPDH, FMNL2, RPS12, ERC2, DERA, RPL37A, NAP1L1, SETD5, RPS6, EIF1,
PHF20, HSP90AB1, YAP1, PUM2, PHIP, NKTR, RPL9, RPL26, AP2B1, RPS23, ITSN2, TPD52, NR1D2, FAM13A, ZC3HAV1, ZNF292, DTNA, SREK1, HSPA5, RPL7A, PRRC2C, ZFR, ESYT2, BIRC2, PNISR,
KTN1, SEPTIN7, RAB5A, RDX, RPS17, SLC2A3, TPR, RPL23, PPP6R3, SNX3, SRP54, MAP3K2, DLG1, RRBP1, RPLP0, SNX14, RPS27A, SEC24A, MT2A, RPLP1, MINDY2, ELF2, OGA, MARCHF6, B2M,
RPL12, ZFAND3, PGK1, LDHA, WSB1, RPS8, RPS3, NIPBL, NAMPT, GNAS, LUC7L3, ERC1, PRPF40A, PPFIA1, RPL32, RAB1A, RPS29, ANKRD17, KMT2E, NBAS, CCNI, MAP2K1, HIPK2, RPL34, UBAC2

Decreased expression (100):
- OSMR (oncostatin M receptor)
- NCEH1 (neutral cholesterol ester hydrolase 1)
- PHLDB2 (pleckstrin homology like domain family B member 2)
- PALM2AKAP2 (PALM2 and AKAP2 fusion)
- IMMP2L (inner mitochondrial membrane peptidase subunit 2)
- DNER (delta/notch like EGF repeat containing)
- ABL1 (ABL proto-oncogene 1, non-receptor tyrosine kinase)
- VCL (vinculin)
- FBXL7 (F-box and leucine rich repeat protein 7)
- SIK2 (salt inducible kinase 2)
- LOC112694756 (uncharaterized LOC112694756)
- EGR1 (early growth response 1)
- BPTF (bromodomain PHD finger transcription factor)
- SETX (senataxin)
- VPS13B (vacuolar protein sorting 13 homolog B)
- BICD1 (BICD cargo adaptor 1)
- PHLDA1 (pleckstrin homology like domain family A member 1)
- MBNL1 (muscleblind like splicing regulator 1)
- HJURP (Holliday junction recognition protein)
- BRAF (B-Raf proto-oncogene, serine/threonine kinase)
- WWC1 (WW and C2 domain containing 1)
- NALCN (sodium leak channel, non-selective)
- BRIP1 (BRCA1 interacting DNA helicase 1)
- VMP1 (vacuole membrane protein 1)
- STARD13 (StAR related lipid transfer domain containing 13)
- MACF1 (microtubule actin crosslinking factor 1)
- PCNX4 (pecanex 4)
- EFL1 (elongation factor like GTPase 1)
- THSD4 (thrombospondin type 1 domain containing 4)
- HMGA2 (high mobility group AT-hook 2)
- PPP1R10 (protein phosphatase 1 regulatory subunit 10)
- PRH1 (proline rich protein HaeIII subfamily 1)
- BCAR3 (BCAR3 adaptor protein, NSP family member)
- WNK1 (WNK lysine deficient protein kinase 1)
- MCL1 (MCL1 apoptosis regulator, BCL2 family member)
- RAB28 (RAB28, member RAS oncogene family)
- BCAS3 (BCAS3 microtubule associated cell migration factor)
- ZSWIM6 (zinc finger SWIM-type containing 6)
- SMAD3 (SMAD family member 3)
- ATN1 (atrophin 1)
- TRAPPC9 (trafficking protein particle complex subunit 9)
- COA1 (cytochrome c oxidase assembly factor 1)
- ELL2 (elongation factor for RNA polymerase II 2)
- ARIH1 (ariadne RBR E3 ubiquitin protein ligase 1)
- SMAD2 (SMAD family member 2)
- MKI67 (marker of proliferation Ki-67)
- CD55 (CD55 molecule (Cromer blood group))
- GLCCI1 (glucocorticoid induced 1)
- ATP2B1 (ATPase plasma membrane Ca2+ transporting 1)
- CD163L1 (CD163 molecule like 1)
- FAM120B (family with sequence similarity 120 member B)
- SLC35F3 (solute carrier family 35 member F3)
- NLK (nemo like kinase)
- NFKBIA (NFKB inhibitor alpha)
- NAALADL2 (N-acetylated alpha-linked acidic dipeptidase like 2)
- ETV6 (ETS variant transcription factor 6)
- SLCO4A1 (solute carrier organic anion transporter family member 4A1)
- SPRY4 (sprouty RTK signaling antagonist 4)
- SEMA3C (semaphorin 3C)
- TMTC2 (transmembrane O-mannosyltransferase targeting cadherins 2)
- MCC (MCC regulator of Wnt signaling pathway)
- GOLGB1 (golgin B1)
- UAP1 (UDP-N-acetylglucosamine pyrophosphorylase 1)
- IL31RA (interleukin 31 receptor A)
- VRK1 (VRK serine/threonine kinase 1)
- MBNL2 (muscleblind like splicing regulator 2)
- FER (FER tyrosine kinase)
- CDH4 (cadherin 4)
- COMMD10 (COMM domain containing 10)
- SRGAP1 (SLIT-ROBO Rho GTPase activating protein 1)
- INTS6 (integrator complex subunit 6)
- ACAP2 (ArfGAP with coiled-coil, ankyrin repeat and PH domains 2)
- SVIL (supervillin)
- TAPBP (TAP binding protein)
- AOPEP (aminopeptidase O (putative))
- FBXL17 (F-box and leucine rich repeat protein 17)
- STK38L (serine/threonine kinase 38 like)
- DOCK1 (dedicator of cytokinesis 1)
- RIN2 (Ras and Rab interactor 2)
- STRN3 (striatin 3)
- BBX (BBX high mobility group box domain containing)
- GAPVD1 (GTPase activating protein and VPS9 domains 1)
- ANKRD28 (ankyrin repeat domain 28)
- ZFP91 (ZFP91 zinc finger protein, atypical E3 ubiquitin ligase)
- ATXN7L1 (ataxin 7 like 1)
- ITGB1 (integrin subunit beta 1)
- ARHGAP18 (Rho GTPase activating protein 18)
- RHEB (Ras homolog, mTORC1 binding)
- TNRC18 (trinucleotide repeat containing 18)
- DOCK9 (dedicator of cytokinesis 9)
- NCOR2 (nuclear receptor corepressor 2)
- EPC1 (enhancer of polycomb 1)
- TAOK3 (TAO kinase 3)
- HIPK3 (homeodomain interacting protein kinase 3)
- C1GALT1 (core 1 synthase, glycoprotein-N-acetylgalactosamine 3-beta-galactosyltransferase 1)
- ABCF1 (ATP binding cassette subfamily F member 1)
- RNF169 (ring finger protein 169)
- MAP3K20 (mitogen-activated protein kinase kinase kinase 20)
- CDK5RAP2 (CDK5 regulatory subunit associated protein 2)
- UGGT2 (UDP-glucose glycoprotein glucosyltransferase 2)

Set: Fostamatinib (disodium hexahydrate)_SW 1271
Fostamatinib (disodium hexahydrate) perturbation in SW 1271 cell line (Tahoe Therapeutics)
